Gene list: BRD-K19220233_JNK-9L_HME1_3_h_0.37_um
Species: Homo sapiens
Database: Harmonizome dataset LINCS L1000 CMAP Signatures of Differentially Expressed Genes for Small Molecules
Set type: small molecule perturbation
Association: gene-small molecule associations by differential expression of gene following small molecule perturbation
Measurement: gene expression by L1000 assay

Increased expression (43):
GAA, TCFL5, ENOSF1, TUSC3, SYNE2, MAGEA6, COL5A2, COL3A1, SNX10, GALNT12, CLIC3, HPGD, ADGRG6, ZCCHC24, HBB, SLCO1B3, SATB1, ITM2A, ZMAT3, EGR1, IL1B, 1060P11.3, GDF15, PSPH, SORD,
MAGEA12, MME, THBS2, RNF130, APOD, NMU, GATM, EIF5A, HS3ST1, ALDH1A1, MAGEA3, COL1A1, TPD52, LTBP3, NFATC4, GMDS, SKIC8, COL11A1

Decreased expression (64):
ADM, ADRB2, AMIGO2, BAG5, BMP2, CBR3, CD9, CDC25A, CDCA4, CEBPD, CKS2, CRIP1, CXCL13, CXCL14, DDIT4, DNAJA1, DNAJB1, DUSP4, DUSP6, EIF5, FAM107A, FASTKD5, GADD45B, GLIPR1, GPM6B,
GSPT2, HES1, HMOX1, HSPA1A, JAG1, JUN, KLF4, KLHL9, KRT5, LIMCH1, LTF, MAFB, MAP7, MAT2A, MED17, MIR22HG, MYC, NFIL3, NKX3-1, NR4A3, NRIP1, PDGFA, PLIN2, PLPP3, PROM1,
PTRH2, PTX3, RBM15, RGS2, RIN2, SGK1, SLC30A1, SLPI, SOX4, TACSTD2, TCIM, TIPARP, WEE1, ZFP36L2
